Organism: Homo sapiens
Source: Enrichr library RNA-Seq Disease Gene and Drug Signatures from GEO
Set type: genes differentially expressed between conditions of a GEO RNA-seq study
Resource: http://www.ncbi.nlm.nih.gov/geo/

Up-regulated or higher (498):
AC004057, ACADVL, ACOT7, ACTB, ACTG1, ADGRL2, ADRM1, AGRN, AHSA1, ALDOA, ALG3, AMIGO2, ANAPC11, ANXA6, AP2M1, AP2S1, APOBEC3C, APOBEC3G, ARL6IP4, ARPC1B, ARPC3, ARPC4, ATAD3A, ATOX1, ATP1B1,
ATP5F1E, ATP5MC1, ATP5MC2, ATP5MC3, ATP5ME, ATP5MF, ATP5MG, ATP5MJ, ATP5MK, ATP5PD, ATP5PF, ATP5PO, ATP6V0B, ATP6V0C, ATP6V0E1, AURKAIP1, B2M, BCAP31, BCL2A1, BHLHE41, BLVRB, BRIP1, BUD23, C1QTNF1, C3,
CACYBP, CALM2, CCDC80, CCDC85B, CCN1, CD151, CD63, CDC37, CDKN1A, CFL1, CHCHD1, CHCHD2, CHLSN, CHMP2A, CHMP4B, CHPF, CIB1, CKS1B, CLIC1, CLTA, CLTB, CNN2, COL4A1, COL4A2, COL6A1,
COL6A2, COX17, COX4I1, COX5B, COX6A1, COX6B1, COX6C, COX7A2, COX7B, COX7C, COX8A, COXFA4, CRIP2, CSF3, CSRP1, CSTB, CTNNB1, CTSB, CTSZ, CUTA, CXCL5, CYC1, CYCS, DAD1, DAP,
DBI, DBN1, DDX41, DRAP1, DYNLL1, DYNLRB1, DYSF, EBP, EDF1, EEF1A1, EEF1B2, EEF1D, EEF1G, EIF3G, EIF5A, ELOB, ELOC, EMC10, EMC7, ERGIC3, ETFB, FABP5, FAU, FDPS, FLOT1,
FSTL1, FTH1, FTL, G0S2, G6PD, GABARAP, GADD45GIP1, GAPDH, GBX2, GLIPR1, GM2A, GNG5, GPAA1, GPRC5C, GPX1, GPX4, GRINA, GRN, GSDMD, GSTM3, GSTO1, GSTP1, GUK1, H2AZ1, H3-3A,
HBEGF, HEPHL1, HINT1, HLA-C, HM13, HMGA1, HMGN2, HNRNPAB, HSP90AA1, HSPA1A, HSPA1B, HSPA9, HSPB1, HSPD1, HSPE1, ID1, ID3, IER3, IFI6, IFITM3, IL11, IL1B, IL23A, IL32, IL6,
IL7R, INAVA, ISG15, ISOC2, ITGA3, ITGB5, JPT1, JTB, JUN, KIFC3, KRT7, KRT87P, LAMB3, LAMC2, LCP1, LDHB, LGALS1, LIF, LMAN2, LRRC38, LSM3, MAGED2, MANF, MAP3K14, MDH1,
MDK, MGAT1, MGAT4B, MGST1, MGST3, MICOS10, MICOS13, MIF, MMP14, MRC2, MRPL12, MRPL14, MRPL17, MRPL20, MRPL33, MRPS23, MSMP, MT-ATP6, MT-CO1, MT-CO2, MT-CO3, MT-CYB, MT-ND1, MT-ND2, MT-ND3,
MT-ND4, MT-ND6, MT1X, MT2A, MTATP6P1, MYDGF, MYL12A, MYL6, MZT2B, NACA, NDUFA1, NDUFA11, NDUFA13, NDUFA2, NDUFA6, NDUFAF3, NDUFB11, NDUFB3, NDUFB4, NDUFB5, NDUFB9, NDUFC2, NDUFS5, NDUFS8, NDUFV2,
NEDD8, NHERF2, NHP2, NME1, NME2, NOP10, NOP16, NPM1, NQO1, NT5E, NUDC, OAZ1, OCIAD2, ODC1, OGFRL1, OST4, PAIP2, PARK7, PCBD1, PCSK1N, PDCD5, PDIA3, PDLIM7, PEA15, PFDN1,
PFDN2, PFDN5, PFN1, PGD, PHB1, PI3, PLAU, PLAUR, PLOD2, PLP2, PMEPA1, POLR2L, POMP, PPDPF, PPIA, PPIB, PPIF, PRDX1, PRDX5, PRELID1, PRMT1, PRSS3, PSMA3, PSMA5, PSMA6,
PSMA7, PSMB1, PSMB4, PSMB6, PSMB7, PSMC1, PSMC3, PSMC5, PSMD4, PSMD8, PSME1, PSME2, PTTG1, PTTG1IP, PUF60, PYCR2, RAB13, RAB5IF, RACK1, RANBP1, RBIS, RGP1, RHOF, RNASEK, ROMO1,
RP11-572P18, RP11-641D5, RPL10, RPL10A, RPL11, RPL12, RPL13, RPL13A, RPL14, RPL15, RPL17, RPL18, RPL18A, RPL19, RPL21, RPL22, RPL23, RPL23A, RPL23AP42, RPL24, RPL26, RPL26L1, RPL27, RPL27A, RPL28,
RPL29, RPL3, RPL30, RPL31, RPL32, RPL34, RPL35, RPL35A, RPL36, RPL36A, RPL36AL, RPL37, RPL37A, RPL38, RPL39, RPL4, RPL41, RPL5, RPL6, RPL7, RPL7A, RPL8, RPL9P8, RPLP1, RPLP2,
RPS10, RPS11, RPS12, RPS13, RPS14, RPS15, RPS15A, RPS16, RPS17, RPS18, RPS19, RPS19BP1, RPS2, RPS20, RPS21, RPS23, RPS24, RPS25, RPS26, RPS27, RPS27A, RPS28, RPS29, RPS3, RPS3A,
RPS4X, RPS5, RPS6, RPS7, RPS8, RPS9, RPSA, S100A11, S100A13, S100A6, SCAMP3, SDC4, SDF4, SEC61G, SEM1, SEMA7A, SERF2, SERPINA1, SERPINE1, SF3B6, SIVA1, SLC16A2, SLC16A3, SLC25A39, SLC25A6,
SLC52A2, SLIRP, SMURF2, SNAPC1, SNRPD2, SNRPE, SNRPF, SNRPG, SOD1, SPCS1, SPHK1, SPINT2, SQSTM1, SRGN, SRP14, SSBP1, SSR2, SSR3, SSR4, STC1, STC2, STRA13, SUMO2, SYNGR2, TAF7,
TAGLN2, TALDO1, TBCA, TGM2, THBS1, TIMM13, TIMM50, TIMP1, TK1, TM4SF1, TMA7, TMED9, TMEM132A, TMEM147, TMEM205, TMEM9, TMSB10, TMSB4X, TNFRSF12A, TNIP1, TNNT1, TNS4, TOMM6, TOMM7, TPI1,
TPT1, TRMT112, TSPO, TTC1, TXN, TXNDC17, UBB, UBC, UBE2M, UBE2S, UBL5, UQCR10, UQCR11, UQCRB, UQCRC1, UQCRH, UQCRQ, VEGFA, VPS28, WBP2, ZC3H12A, ZMAT2, ZWINT

Down-regulated or lower (494):
PYGL, GANAB, AHCTF1, ATP5F1B, ATP2B1, CNOT1, DYNC1H1, ARCN1, STAG2, SPRED1, MGAT5, LMAN1, PRPF8, MACF1, P4HB, ADGRE5, CCDC88A, SACS, TMBIM6, HNRNPH1, PLS3, DNMT1, MYO5A, CFL2, HIPK2,
CTNND1, ERO1A, ITPR3, LRRK1, DDX5, DCAF7, LAMB1, LMO7, SPTBN1, HECTD1, EIF4H, HDLBP, CLTC, SRP9, MCFD2, IPO5, LPAR1, EIF5, PCBP2, FRMD6, LAMP2, CPNE3, FLNA, ANAPC1, UBA6,
DNAJC10, AP2B1, ADAR, EPB41L3, SLC38A1, PRKDC, PRKAR1A, RELN, MATR3, PRKAR2A, EIF4G2, SRP72, ACTR2, IQGAP1, FZD8, CCT6A, CSNK2A1, ERRFI1, KTN1, ASPH, TBC1D5, SCRN1, NBN, DDX6, CENPE,
PRNP, BLTP2, GNPNAT1, XRCC5, CAMSAP2, CAND1, PTGES3, TUBA1B, ACTN1, ATL3, KPNA1, PALS1, EFR3A, DHX15, CAPRIN1, ALCAM, ENAH, PRKAA1, PYGB, YWHAZ, MPRIP, ZDHHC5, HSP90B1, RAD21, SULF2,
EIF2S1, ST3GAL1, CAPZA1, ATAD2, UTP20, TOP2A, PPIP5K2, PXN, POGLUT3, NFIX, KAT6B, HNRNPC, SYNCRIP, MBNL1, HNRNPK, YAP1, KMT2A, PIK3C2A, IARS1, TPM4, NUCLEOLIN, MTHFD1, UBR5, HAS3, TAOK1,
HIF1A, SEC61A1, MAL2, PSME4, SAR1A, TPX2, RRBP1, NUMB, ARHGAP5, HMGB1, TMED2, KHSRP, NUCKS1, COL5A2, FKBP1A, PODXL, SUPT16H, CAD, VIM, TNC, TASOR, ICMT, TWSG1, SRSF1, CDC42,
PRRC2A, SMG1, ITGA2, DCBLD2, CALM1, TFAM, MYO1B, MSN, SUCO, BUB1, CXCL8, NBPF1, VCL, OGT, UBE3C, MTRNR2L12, TOP2B, TFRC, QKI, YWHAB, MAP4K5, HERC4, CCNY, APP, TAF2,
SLC39A9, ETS1, TM9SF2, FAR1, EIF3A, USP24, YWHAQ, RASSF8, ANKRD17, IPO7, TXNRD1, KPNB1, ATP5F1A, GMFB, HSPA5, SSRP1, WDR82, VTI1B, PPP1CB, DDB1, MTCL2, BMAL2, ATP1A1, CDV3, AHNAK,
TWF1, CLOCK, AFAP1, CDC42BPA, PAICS, APLP2, DSTN, FUT8, CORO1C, SFPQ, KDELR2, ANTXR2, AIDA, RHOA, AC240274, PHLDA1, ZNF664, SMARCC1, DDX17, ARHGEF12, SMCHD1, DUSP4, DHX9, RANBP2, GCN1,
CSDE1, GSPT1, CDH11, MOB1A, ZFP91, POLR2B, PLAT, GNA12, ATP2B4, CAPN2, ASPM, CRTAP, YES1, PRRC2C, SCAF11, PABPC1, GNB1, MYH9, ZFR, ADGRG6, GNG12, XPO1, NAV2, TMPO, ALDH1A3,
EIF3B, EMP1, BPTF, SYPL1, ARPP19, LRPPRC, CSNK1A1, ANXA5, PAPOLA, YBX1, UGGT1, CXCL1, NCKAP1, ANPEP, PCNP, CMTM6, TPM3, CUL2, CAB39, NAA50, REEP3, MTDH, ENO1, CKAP5, PPP1CC,
NUP205, SIPA1L1, SPTAN1, XPOT, SLC5A3, ROCK2, PSEN1, MT-ND5, EHD1, KLF10, SEC23A, RNF213, RPN2, NRDC, PLEC, NDC1, ZC3H11A, RPS6KA3, CDC27, GOLGA4, ITGB1, SRRM2, SPATS2L, MYOF, CALU,
NAP1L1, XRN2, SEC24C, SNRNP200, TGFBR2, DEK, TRIP12, PTPN11, PURB, AGO2, MIB1, ANXA7, PPP4R1, CENPF, RBM25, PKM, MAVS, PTBP3, POLR3A, AHNAK2, UTRN, ADAM9, FAM91A1, TACC1, MKI67,
ARHGAP29, LRRC59, FLNC, SET, CHML, ANKIB1, SNX6, UBR4, INHBB, PDS5A, COPA, ATG16L1, PPP2R5E, BIRC6, CMPK1, AOX1, KCNMA1, HP1BP3, EIF4EBP2, ZMIZ1, IRAK1, CAST, FERMT2, HSPA8, PDCD6IP,
EPRS1, ANXA2, SPAG9, NRP1, CGGBP1, PKP1, SON, DKK1, SOD2, HNRNPU, COL6A3, OSBPL8, UBA1, MTPN, TRIM25, MLEC, IDS, MED13, CEP170, UHMK1, NEFL, HNRNPF, EXOC5, HNRNPR, CSE1L,
DDAH1, PCNX1, CS, PAK2, SMC4, MAT2A, BMI1, TNPO1, DSG2, TMX1, YWHAG, ECT2, EIF1AX, DDX21, NOTCH2, TEAD1, VIRMA, JMJD1C, PTPN14, MAP4K4, ANLN, FASN, USP14, TTC3, DST,
LRRC58, THOC2, ASAP1, OPA1, TMEM123, CCND1, CCNI, NACC1, FST, WDHD1, IL6ST, STT3B, CNIH1, CUL4B, HNRNPA2B1, SYT16, PCNX4, ATRX, RIF1, BAZ1B, NRIP1, EGFR, SKI, FBN2, RAB10,
CALR, PRPF40A, SMARCA1, ITGA6, DENR, RDH11, CLIC4, AZIN1, PTP4A2, DLGAP5, PBRM1, IARS2, DLG5, LRRFIP1, G3BP2, RAC1, ROCK1, AP3M1, AXL, HUWE1, SRC, TOP1, FAM120A, SLC38A2, DDX3X,
CD164, LTBP1, C2CD2, USP12, NSUN2, PEG10, VPS26A, SERTAD2, BZW1, SAMD8, USP34, NIN, TRAM1, TNS3, USP9X, CEP192, MED13L, MET, ABI3BP, PALM2AKAP2, ILF3, HK1, CAV1, UBP1, GLS,
FLNB, IGFBP4, TUBB, ATP2A2, PSMC6, SRPK1, ARHGAP11A, H1-0, ZFP36L1, SF3B1, GTF2I, TGOLN2, LDHA, SMAD3, KIF5B, PARP4, LAMA5, LPCAT1, MAP4

Gene set: DAXX PC3 knockdown GSE68645
Study: GSE68645
